Organism: Homo sapiens
Source: Harmonizome dataset Tahoe Therapeutics Tahoe 100M Perturbation Atlas
Set type: drug perturbation
Association: gene-drug perturbation associations by differential expression of gene following drug perturbation
Measurement: gene expression by RNA-seq

Increased expression (100):
VIM, HSP90AB1, HMGA2, ACTG1, HSP90AA1, TSHZ2, ENO1, EEF2, TRIO, MYOF, PRKG1, BNIP3, HNRNPA1, AHNAK, HNRNPC, NPM1, FGFR1, POTEF, TEAD1, CTBP2, PEG10, RPL3, APLP2, ZMIZ1, VEGFA,
GMDS, IPO7, CADM2, ITGB1, ATP11A, EIF3A, SFPQ, THBS1, TSC22D1, MSRB3, FRMD6, NFAT5, PCBP2, RPL37A, GBE1, EGFR, ARIH1, KDM4C, RPL23, RAI1, B3GALT1, SIK3, DNAJC5, ANO6, SCD,
EIF4A1, RCOR1, LDHA, PHF3, USP9X, MGP, FLNB, HIVEP2, HSPA8, ARID1A, INTS6, AFF4, DNAJB6, PLS3, MAP1B, AGO2, DOCK1, PKM, RPS8, KANK1, HMGA1, ADIPOR2, HNRNPR, YBX1, TIMP1,
MYL6, SAMD4A, PDE10A, RPL4, JMJD1C, RPS4X, EIF4B, PARD3B, PPP1R15A, EIF4G2, HSPD1, SERTAD2, EGR1, CUBN, LOXL2, LPP, RPS3, EIF5AL1, TM9SF4, MEST, LAMC1, KAT6B, NBEA, CSNK1A1, CRIM1

Decreased expression (100):
- GAPDH (glyceraldehyde-3-phosphate dehydrogenase)
- ZNF292 (zinc finger protein 292)
- HSP90B1 (heat shock protein 90 beta family member 1)
- HSPA5 (heat shock protein family A (Hsp70) member 5)
- QKI (QKI, KH domain containing RNA binding)
- TOP2A (DNA topoisomerase II alpha)
- ERO1A (endoplasmic reticulum oxidoreductase 1 alpha)
- CENPF (centromere protein F)
- MKI67 (marker of proliferation Ki-67)
- MEOX2 (mesenchyme homeobox 2)
- MED13L (mediator complex subunit 13L)
- NUCKS1 (nuclear casein kinase and cyclin dependent kinase substrate 1)
- TPK1 (thiamin pyrophosphokinase 1)
- ITGAV (integrin subunit alpha V)
- USP3 (ubiquitin specific peptidase 3)
- NFIB (nuclear factor I B)
- TRA2A (transformer 2 alpha homolog)
- RAD21 (RAD21 cohesin complex component)
- SBF2 (SET binding factor 2)
- H1-4 (H1.4 linker histone, cluster member)
- PTMA (prothymosin alpha)
- ZEB1 (zinc finger E-box binding homeobox 1)
- MIS18BP1 (MIS18 binding protein 1)
- PELI1 (pellino E3 ubiquitin protein ligase 1)
- PDIA3 (protein disulfide isomerase family A member 3)
- NAMPT (nicotinamide phosphoribosyltransferase)
- RPS2 (ribosomal protein S2)
- RPS6 (ribosomal protein S6)
- PRKDC (protein kinase, DNA-activated, catalytic subunit)
- DLG1 (discs large MAGUK scaffold protein 1)
- SEPTIN11 (septin 11)
- HMGB2 (high mobility group box 2)
- KDM3A (lysine demethylase 3A)
- HIF1A (hypoxia inducible factor 1 subunit alpha)
- CENPE (centromere protein E)
- SCAF11 (SR-related CTD associated factor 11)
- PNISR (PNN interacting serine and arginine rich protein)
- BTBD3 (BTB domain containing 3)
- CAMTA1 (calmodulin binding transcription activator 1)
- NFIA (nuclear factor I A)
- DIAPH3 (diaphanous related formin 3)
- MARCHF6 (membrane associated ring-CH-type finger 6)
- RLF (RLF zinc finger)
- LMO4 (LIM domain only 4)
- FAF1 (Fas associated factor 1)
- APBB2 (amyloid beta precursor protein binding family B member 2)
- RPS24 (ribosomal protein S24)
- TPX2 (TPX2 microtubule nucleation factor)
- CALM2 (calmodulin 2)
- G2E3 (G2/M-phase specific E3 ubiquitin protein ligase)
- FGFR2 (fibroblast growth factor receptor 2)
- ARL6IP1 (ARL6 interacting reticulophagy regulator 1)
- RPL8 (ribosomal protein L8)
- MT2A (metallothionein 2A)
- SMC4 (structural maintenance of chromosomes 4)
- HOXA3 (homeobox A3)
- XPO1 (exportin 1)
- DDX50 (DExD-box helicase 50)
- RPL38 (ribosomal protein L38)
- WTAP (WT1 associated protein)
- RTN4 (reticulon 4)
- DNAJC1 (DnaJ heat shock protein family (Hsp40) member C1)
- RNF145 (ring finger protein 145)
- CKAP2 (cytoskeleton associated protein 2)
- GAS2L3 (growth arrest specific 2 like 3)
- WBP11 (WW domain binding protein 11)
- MKLN1 (muskelin 1)
- SUCO (SUN domain containing ossification factor)
- RHEB (Ras homolog, mTORC1 binding)
- LUC7L3 (LUC7 like 3 pre-mRNA splicing factor)
- CAPRIN1 (cell cycle associated protein 1)
- WSB1 (WD repeat and SOCS box containing 1)
- SCLT1 (sodium channel and clathrin linker 1)
- PRELID2 (PRELI domain containing 2)
- RBPJ (recombination signal binding protein for immunoglobulin kappa J region)
- OGA (O-GlcNAcase)
- FXR1 (FMR1 autosomal homolog 1)
- IRF2BP2 (interferon regulatory factor 2 binding protein 2)
- PJA2 (praja ring finger ubiquitin ligase 2)
- ANLN (anillin, actin binding protein)
- PPP2CA (protein phosphatase 2 catalytic subunit alpha)
- MNAT1 (MNAT1 component of CDK activating kinase)
- MAP4K5 (mitogen-activated protein kinase kinase kinase kinase 5)
- TOP2B (DNA topoisomerase II beta)
- KIF20B (kinesin family member 20B)
- ARID2 (AT-rich interaction domain 2)
- FANCI (FA complementation group I)
- TMEM123 (transmembrane protein 123)
- PDE4D (phosphodiesterase 4D)
- RSRC1 (arginine and serine rich coiled-coil 1)
- ELF2 (E74 like ETS transcription factor 2)
- RAB1A (RAB1A, member RAS oncogene family)
- RPS23 (ribosomal protein S23)
- SSBP2 (single stranded DNA binding protein 2)
- EYA1 (EYA transcriptional coactivator and phosphatase 1)
- ASPM (assembly factor for spindle microtubules)
- TFG (trafficking from ER to golgi regulator)
- TPT1 (tumor protein, translationally-controlled 1)
- RPS15 (ribosomal protein S15)
- BUB1B (BUB1 mitotic checkpoint serine/threonine kinase B)

Gene set: ETC-206_AN3 CA
ETC-206 perturbation in AN3 CA cell line (Tahoe Therapeutics)
